Gene set: CTNNB1 Activation (deltaNB-cateninER transgenics) mouse GSE1579 sample 793
Species: Mus musculus
Database: Enrichr library Gene Perturbations from GEO
Study: GSE1579
Set type: genes differentially expressed after knockdown, knockout, mutation or overexpression of the named gene
Resource: http://www.ncbi.nlm.nih.gov/geo/

Up-regulated or higher (307):
6820431F20Rik, Aco2, Acot9, Acsl5, Acta1, Actb, Actn2, Actn3, Acyp2, Adamtsl4, ADSS, Akr1c18, Aldh6a1, Aldh9a1, Aldoa, Alox12e, Ank, Anxa8, Anxa9, Apobec2, Apoc1, Arap1, Arap2, Arf1, Arl3,
Asprv1, Atp1b3, Atp5f1a, Atp5mc3, Atp5mj, Atp5pf, Atp6ap2, AY036118, B230219D22Rik, B2m, Baiap2l1, BC031181, BC094435, Bnip3, Btg1, Ca3, Calm2, Calml3, Capns1, Capza2, Cast, Cat, Ccl27al, Ccng1, Ccni,
Cdc42, Cdsn, Cept1, Cers5, Ces1d, Chchd10, Cidea, Cish, Cited2, Ckm, Clca1, Clca2, Clec16a, Clint1, Cmya5, Cntrob, Col14a1, Comt, Copa, Cox6a1, Cox6a2, Cox7a2, Cox8b, Coxfa4, Crabp2,
Crct1, Csde1, Csrp1, Cstb, Ctbp1, Ctnnb1, Ctnnd1, Ctsb, Cyb5a, Cyc1, Cyp2e1, Cyp2g1, Cystm1, Defb6, Dip2b, Dmkn, Dsp, Dstn, E430024C06RIK, Edem3, Eef1b2, Egln3, Eif3b, Eif4a2, Eif5,
Elovl4, Elovl5, Elovl6, Emp2, Eno1b, Epcam, Erdr1x, Esr1, Fabp4, Fabp5, Fcgbp, Fkbp8, Fndc1, Fth1, Fxyd3, Gapdh, Gbp2, Ghitm, Gm10221, Gm11847, Gm12191, Gm19579, Gm3150, GM3601, Gm4076,
Gm4354, Gm5526, Gm9790, Got2, Gpcpd1, Gpx4, Gsk3a, H1f0, H2-Aa, H2-Eb1, H2-K1, H2-Q6, H2-Q7, Hadhb, Hamp2, Higd2a, Hnrnpu, Hsd17b12, Hspa1b, Ifi205, Ifrd1, Igkv6-23, Il17rc, Inpp5j, Ipo7,
Iqgap1, Isca1, Islr, Itga6, Itm2b, Itprid2, Jund, Jup, Kat6a, Kctd11, Kctd12, Kdelr1, Kif21a, Klhl26, Klk7, Krt1, Krt6a, Krt77, Krt79, Krt80, Laptm4a, Lce1b, Lce1d, Lce1h, Ldha,
Lgals7, Lgmn, Lmcd1, LOC100048499, Lpp, Ly6d, Ly6g6c, Lypd3, Map2k3, Marchf7, Mboat2, Mif, Morf4l2, Mrpl20, Mrps14, Psap, Mup7, Mxra8, Myl6, Myom2, Myot, Ndfip1, Ndfip2, Ndufa1, Ndufa12,
Ndufs1, Ndufs6, Nedd4, Nedd8, Net1, Nr4a1, Nudcd3, Ociad1, Ogn, P4hb, Pabpc1, Pabpn1, Paqr7, Pdha1, Pfkm, Picalm, Pisd, Pkm, Plac8, Plagl1, Plin2, Plin4, Plpp3, Pls3, Ppia,
Prnp, Cap1, Psma4, Psmb7, Psmd2, Psmd8, Psme4, Ptma, Pvalb, Qrich1, Rab5if, Rab7, Rab8a, Rac1, Rbm7, Dsc1, Rcn1, Retreg1, Rheb, Rnase2b, Rnf11, Rpl17-ps9, Rpl22, Rpl27a, Rpl3, Rpl31-ps12,
Rpl38, Rpl39, Rpl8, Rps3, Rraga, S100a14, Sar1b, Sc5d, Cd36, Scd1, Scd3, Scel, Selenop, Serinc1, Serinc3, Serpinb7, Sgca, Slc25a3, Slc25a4, Slc25a5, Smpd1, Snip1, Snrnp27, Snx17, Sprr1a,
Sprr2a1, Sprr2a2, Spryd7, Stard5, Stmp1, Sun2, Synpo2, Tcf12, Tcl1b3, Teddm3, Tff1, Tgtp1, Tnnc2, Tnnt3, Tpi1, Tpm2, Trim29, Ttn, Tuba1b, Txnip, U2af2, Ubald1, Ubl3, Ubr3, Ugp2,
Vdac2, Vim, Vwa5a, Zfand6, Zfp36l1, Zfp36l2

Down-regulated or lower (293):
Actg1, Adh1, Adipoq, Agrn, Alox5ap, Anapc13, Anp32b, Apod, Arhgdib, Arhgef18, Arpc5, Arpc5l, Atf5, Atox1, Atp5f1b, Atp5f1e, Atp5mk, Atp6v0e, Bag1, Bccip, Bgn, Bud31, C1qc, C1ra, C1s1,
Calu, Cbr2, Ccl21a, Ccl6, Ccl9, Ccn2, Cd209f, Cd74, Cebpd, Cfd, Chchd2, Chmp1a, Clk1, Cma1, Col12a1, Col1a1, Col1a2, Col3a1, Col4a1, Col4a2, Col5a1, Col5a2, Col6a1, Col6a2, Col6a3,
Cope, Cox6b1, Crip1, Csnk2b, Csrp3, Cst3, Cst6, Ctsa, Ctsc, Ctsd, Ctss, Cyp2f2, Dbp, Dcn, Degs1, Dek, Dennd5a, Des, Dhrs7, Dusp1, Dynlrb1, Eef2, Egr1, Lbp, Eif3f,
Emg1, Eno1, Ephb3, Eppk1, Ero1a, Fasn, Fau, Fcrl2, Fhl1, Fnta, Fxr2, Gas6, Gcsh, Gdpd2, Gm10268, Gm10335, Gm10709, Gm16374, Gm16409, GM19974, Gm5805, Gm6788, Gm8225, Gng10, Golga7,
Gpx1, Gpx3, Gstm5, Gstp1, H2-T23, Hax1, Hba-a2, Hbb-b1, Hmgcs1, Hp, Hrnr, Hspa8, Hspb1, Htra1, Ifitm3, Igf1, Igfbp6, Il1r2, Impdh2, Inpp5b, Iscu, Itpkb, Krt10, Krt15, Krt5,
Lamp1, Lce1f, Lce1i, Lgals1, LOC100048552, LOC100503055, LOC100505293, LOC630855, Lrg1, Lrp1, Lyve1, Lyz1, Lyz2, Mapk3, Mcl1, Mcpt4, Meg3, Mfap4, Mgll, Mgp, Mgst1, Micos10, Mmp2, Mrpl30, Msmo1,
Mt4, Myh2, Myh4, Myl1, Mylpf, Myo18a, Naca, Ndufa11, Ndufa13, Ndufa2, Ndufc1, Neat1, Nenf, Nfe2l1, Nme2, Nop53, Npl, Orm1, Park7, Pcolce, Pdcd4, Perp, Pgam2, Phf23, Pink1,
Pkp1, Plac9, Pnp, Pnp2, Rbp4, Polr2l, Polr2m, Ppib, Ppp1r3c, Prdx6, Prxl2b, Psmd14, Psmd3, Tep1, Ptprc, Pttg1, Pmp22, Rarres2, Retn, Retnla, Rhob, Rnase4, Romo1, Rpl10a, Rpl11,
Rpl12, Rpl13, Rpl13a, Rpl14, Rpl14-ps1, Rpl17-ps10, Rpl19, Rpl23, Rpl24, Rpl26, Rpl27, Rpl28, Rpl35, Rpl35a, Rpl36al, Rpl36a, Rpl37a, Rpl39l, Rpl7, Rpl7a, Rpl9, Rplp2, Rpn2, Rps10, Rps12, Rps15,
Rps15a, Rps17, Rps19, Rps2, Rps23, Rps27a, Rps27rt, Rps28, Rps29, Rps6-ps2, Rps6-ps4, Rpsa, Rragc, Ryr1, S100a10, S100a11, S100a4, S100a6, Serpinb6a, Serpinh1, Sgk1, Shisa5, Slc38a2, Slc3a2, Slf2,
Snrpd2, Acat2, Sparc, Srsf5, Stard7, Susd2, Syf2, Tacc2, Tbcb, Tceal9, Tgm2, Thbs2, Thrsp, Thy1, Tkt, Tma7, Tmbim1, Tmed3, Tmed9, Tmem205, Tmem45a, Tmem50b, Tmod4, Tmsb10, Tmsb4x,
Tnks2, Tnni2, Tomm6, Tprg1l, Trf, Trim28, Tuba1a, Tuft1, Tyrobp, Ube2z, Use1, Vdac3, Vps28, Vti1b, Wfdc21, Zfp703, Zranb2
